HCST KD human GSE50588 sample 2820
Homo sapiens, Enrichr library Gene Perturbations from GEO

Study: GSE50588
Set type: genes differentially expressed after knockdown, knockout, mutation or overexpression of the named gene
Resource: http://www.ncbi.nlm.nih.gov/geo/

Up-regulated or higher (327):
A2M, ABCG1, ACKR3, ACTR2, ADPRS, AFAP1L2, ALDOC, ANKRD37, APOBEC3H, APOL1, ARHGEF18, ARMC1, ASB2, ATP11B, AZIN1, B4GALT5, BBX, BCAT1, BCL2L1, BCL3, BHLHE40, BIRC2, BIRC3, BPHL, BRWD3,
BSG, C6orf62, CAAP1, CAMP, CARD11, CAVIN2, CCL22, CCND1, CCR6, CCR7, CCT6A, CD164, CD1C, CD1D, CD200, CD226, CD27-AS1, CD69, CD83, CD86, CEP135, CERS2, CFLAR, CHCHD6, CHI3L2,
CHST15, CIC, CIITA, CLIP3, CMBL, CMTM7, CMTR1, COG2, COG4, COL9A2, CRKL, CRYZ, CSRNP1, CSTF2T, CSTF3, CXCL10, CXCL9, CXCR4, CXCR5, CXXC5, CYB561A3, CYP1B1, CYTH1, DAPK3, DARS1,
DCAF5, DCPH1, DCTD, DELE1, DHRS7B, DNAJB2, DNM1L, DOCK10, DPYSL2, DTX3L, DUSP1, DUSP2, DUSP3, DUSP5, DYRK3, EBI3, EGLN1, EGLN3, EGR1, EIF4E3, ELOVL5, ELP5, ESD, ETS1, EXTL2,
FAM149B1, FBXL8, FCER2, FCRL4, FDPS, FFAR2, FHIP1B, FLOT2, FOS, FSCN1, FUT8, GABARAPL2, GALM, GATAD1, GBP4, GIMAP2, GOLPH3L, GPER1, GPR132, GRN, HEG1, HK1, HVCN1, IBA57, ICA1,
ID2, ID2-AS1, IDO2, IFI44L, IFIT1, IFIT3, IFITM3, IFNG, IGFBP4, IL40, IL4I1, ING2, INPP5D, INSIG2, IP6K2, IRAK1BP1, IRF8, ITPA, ITPKB, JPT1, JUN, KDM4B, KDM5B, KLF2, KLHL13,
LAMP3, LAPTM4B, LDAH, LDHA, LHX2, LTA, LTB, MARCKSL1, MBTD1, MCAT, MCTS1, MECP2, MFF, MFSD6L, MGAT5, MGRN1, MID1IP1, MIR106A, MIS18A, MKNK2, MMP7, MMUT, MNAT1, MOB3A, MPG,
MSRB1, MTRF1, MVB12A, MYLIP, MYO1G, NAPA, NAPSB, NBEAL2, NCF1C, NCOA7, NEK6, NFIL3, NHP2, NR3C1, NUP155, OAS3, OASL, OAZ2, OPRL1, OSTC, PACS1, PAQR4, PCBP2, PCNA, PDCD10,
PDS5B, PEX11A, PEX13, PFKFB4, PFKL, PGAM4, PGP, PGRMC2, PHAF1, PHF20, PICK1, PIGX, PIK3IP1, PKIA, PKM, PKNOX1, POFUT4, POLQ, POLR3A, PP14571, PRAG1, PRKAG2, PRKCQ, PRR7, PRRT3,
PTMS, PTPRCAP, PTRHD1, PTTG1IP, RAB18, RAB20, RAB3A, RAB9A, RAD51AP1, RANBP3, RBBP5, RBM43, REL, RELB, RGS1, RGS2, RIN3, RNF103, RPL13P5, RPL23AP64, RRM2B, RTCB, RTL9, S1PR4, SEC24A,
SEMA6A, SEPTIN1, SERPINB1, SERPINB9, SESN3, SHMT1, SIGLEC10, SLC16A3, SLC25A10, SLC2A1, SLC2A5, SLC43A1, SMNDC1, SMTN, SNORD46, SNX11, SOCS3, SOX9, SPATA24, SPATA7, SPINT2, SPRY2, SRSF11, STARD8, SUSD5,
TAPBP, TARS2, TCEA2, TCIRG1, TICAM1, TMBIM6, TMEM119, TMEM200A, TMEM230, TMEM237, TMEM53, TMEM91, TNFRSF4, TNFSF11, TNFSF13B, TNFSF4, TNIP1, TNIP3, TOMM70, TOR1A, TPCN2, TPMT, TRIM28, TRIP10, TRMT1L,
TTPAL, TUBB6, TWF2, TXLNA, TXNIP, TYW3, UBALD1, UGDH, UNC119, USP5, VAC14, VNN2, VPREB3, VPS29, VPS45, WARS1, XCL1, XPO1, ZBTB32, ZNF248, ZNF274, ZNF416, ZNF431, ZNF518A, ZNF552,
ZNF654, ZNF93

Down-regulated or lower (273):
ABCC9, ABHD6, ABRACL, ABRAXAS1, ADGRG1, AFF4, AHNAK, AHSP, ALG5, ANG, ANGPTL4, ANXA1, ARCN1, ARMCX3, ARSA, ATP6V0D2, B3GALNT2, BCAR3, BET1, BHLHE22, BTG3, C1RL-AS1, CACNB4, CALM3, CAT,
CCDC69, CCDC88A, CCDC88C, CCNT2, CCPG1, CD320, CDK10, CDK2AP2, CDKN1B, CENPV, CHAC2, CHCHD3, CHTOP, CLASP2, CLC, CLCC1, CLIC6, CMAHP, COMTD1, COPG1, CRAT, CRTAP, CRYM, CSDE1, CTSC,
DANCR, DAPP1, DCAF15, DDIT3, DDX6, DIPK1A, DLL1, DNAJB9, DNAJC3, DPAGT1, DPYD, DSC3, E2F1, E2F8, ELOF1, ELOVL1, ENTPD7, EPB41L3, EPM2A, ERH, ERLEC1, ESRRA, EZH2, F13A1, FAM120A,
FARP2, FAT1, FBXO45, FCHSD2, FGL2, FKTN, GAD1, GADD45B, GDF11, GET3, GPAT3, GPKOW, GPR55, GTF2H3, H1-2, H2AC20, HCG4, HCST, HMMR, HMOX1, HNRNPC, IFRD1, IFRD2, IGLL1, IL27RA,
IMMT, INHBE, INO80D, IREB2, IRF4, JADE1, JAK2, JUND, KRTCAP2, LAMTOR4, LAX1, LILRB3, LOC100130298, LPGAT1, LSG1, LSM11, LYRM2, MADD, MAF1, MAPRE2, MCM8, ME3, MED7, MEI1, MEPCE,
MET, MLST8, MORF4L2, MSL3, MYH10, MYRF, MZB1, NAGLU, NAP1L5, NCF2, NCS1, NDRG1, NDST1, NDUFS7, NELFA, NEO1, NEUROG2, NIBAN2, NKAPD1, NLRP7, NMI, NPEPL1, NPIPB5, NPY5R, NQO1,
NUDT16L1, NUDT2, NUDT3, OSTCP2, P3H2, PADI4, PALD1, PARP14, PBDC1, PDIA3P1, PFDN2, PFN2, PIM1, PLA1A, PLCL2, PLEKHJ1, PM20D2, POF1B, POFUT2, POLR1C, POLR3G, PPFIA1, PPIB, PPP1R16A, PREB,
PRODH2, PRP4K, PSAT1, PSIP1, PTGES3, PTGES3L-AARSD1, PTRH2, PUS7, PXDN, RAB43, RAD17, RAD54L2, RASA1, RASAL3, RBM47, RMDN3, RNY5, RPAP2, RPL8, RPS6KA3, RRAS2, S100A6, SALL2, SCARB1, SCP2,
SDHAF4, SEMA5A, SEPTIN3, SERP1, SERPINE2, SF3B3, SFXN1, SGK1, SHC1, SHLD1, SHPRH, SLC16A5, SLC1A5, SLC38A2, SLC44A4, SLC5A3, SLCO2B1, SLTM, SNHG1, SNHG17, SNORA11C, SNORA12, SNORD13, SNORD84, SP4,
SQSTM1, ST6GALNAC5, STEAP2, STX4, SULT1A1, SUPV3L1, TBL1X, TGDS, TIGD2, TMBIM1, TMED10, TMEM158, TMEM17, TMEM267, TMEM59L, TMOD1, TMTC3, TMX4, TP53, TRIM11, TRUB2, TUBA1B, TXNDC12, TXNDC5, TYROBP,
UBE2J1, UBE2T, UBXN4, UCHL1, USP15, USP24, VASP, VTRNA2-1, WSB2, YRDC, ZBTB22, ZBTB7A, ZC3H10, ZFTA, ZMPSTE24, ZNF14, ZNF16, ZNF428, ZNF473, ZNF503, ZNF593, ZNF700, ZNF84
